BML-284
Homo sapiens, Harmonizome dataset LINCS L1000 CMAP Chemical Perturbation Consensus Signatures

Set type: small molecule perturbation
Association: gene-small molecule associations by differential expression of gene following small molecule perturbation
Measurement: gene expression by L1000 assay

Increased expression (11):
VGLL4, CEBPD, PTGS2, KDELR3, NFIL3, DAP, TMEM243, ARF4, SPRED2, GFPT1, NR4A2

Decreased expression (5):
JUN, GADD45B, EZH2, SESN1, TSC22D3
